# CPC002 VCAP 24H-isoreserpine-10.0

Organism: Homo sapiens
Source: Enrichr library LINCS L1000 Chem Pert
Set type: genes differentially expressed after treatment with a drug or compound
Resource: https://clue.io/

Up-regulated or higher (54):
- PKIG (cAMP-dependent protein kinase inhibitor gamma)
- ERC2 (ELKS/RAB6-interacting/CAST family member 2)
- C5 (complement C5)
- CALD1 (caldesmon 1)
- SQLE (squalene epoxidase)
- GABBR1 (gamma-aminobutyric acid type B receptor subunit 1)
- CLCNKB (chloride voltage-gated channel Kb)
- CREB1 (cAMP responsive element binding protein 1)
- ADD3 (adducin 3)
- NEUROG3 (neurogenin 3)
- DHTKD1 (dehydrogenase E1 and transketolase domain containing 1)
- BRAP (BRCA1 associated protein)
- AOX1 (aldehyde oxidase 1)
- SLC22A1 (solute carrier family 22 member 1)
- SRGN (serglycin)
- MTCL1 (microtubule crosslinking factor 1)
- ASMTL (acetylserotonin O-methyltransferase like)
- FOSL1 (FOS like 1, AP-1 transcription factor subunit)
- DNAJB5 (DnaJ heat shock protein family (Hsp40) member B5)
- DCTN5 (dynactin subunit 5)
- DNPEP (aspartyl aminopeptidase)
- GABRA4 (gamma-aminobutyric acid type A receptor subunit alpha4)
- ART3 (ADP-ribosyltransferase 3 (inactive))
- CRB1 (crumbs cell polarity complex component 1)
- KNL1 (kinetochore scaffold 1)
- NCK2 (NCK adaptor protein 2)
- CYP1A2 (cytochrome P450 family 1 subfamily A member 2)
- SGF29 (SAGA complex associated factor 29)
- SPPL2B (signal peptide peptidase like 2B)
- CPA1 (carboxypeptidase A1)
- PDHX (pyruvate dehydrogenase complex component X)
- ASPN (asporin)
- SLC30A10 (solute carrier family 30 member 10)
- BTBD7 (BTB domain containing 7)
- INHBE (inhibin subunit beta E)
- CDKN2D (cyclin dependent kinase inhibitor 2D)
- CASP10 (caspase 10)
- AKT1 (AKT serine/threonine kinase 1)
- CNPY3 (canopy FGF signaling regulator 3)
- MTMR7 (myotubularin related protein 7)
- ATP5PD (ATP synthase peripheral stalk subunit d)
- IFT81 (intraflagellar transport 81)
- CEP104 (centrosomal protein 104)
- GABRP (gamma-aminobutyric acid type A receptor subunit pi)
- SYNRG (synergin gamma)
- APOBEC3B (apolipoprotein B mRNA editing enzyme catalytic subunit 3B)
- AP3S2 (adaptor related protein complex 3 subunit sigma 2)
- NRG1 (neuregulin 1)
- FERMT2 (FERM domain containing kindlin 2)
- COX7C (cytochrome c oxidase subunit 7C)
- RRAGA (Ras related GTP binding A)
- BAZ2A (bromodomain adjacent to zinc finger domain 2A)
- SNAPC3 (small nuclear RNA activating complex polypeptide 3)
- CPA2 (carboxypeptidase A2)

Down-regulated or lower (49):
ACAA2 ADAM17 ADCY9 ANKMY1 APOE APOOL ARHGEF2 ARPC2 ATP5F1D ATXN2L AUP1 B4GALT7 BGN CD58 CLDN18 COPZ1 DDX28 DNPH1 DOCK6 DPT DPY19L2P2 DYRK2 FAM149B1 FANCI GNA15
GRM1 HNRNPA3 HTR2C HTR3A IGFBP1 ITCH KCND3 KNOP1 LOX MOCS2 NPEPL1 OR10J1 PEX11A PKLR PLEKHH3 PROM1 REEP4 RPA1 RREB1 SMYD3 WNT7A WSB2 ZNF813 ZNF83
